Set: Genes Up-Regulated In OPCs Of HD Patients Vs Control PMID32681824
Species: Mus musculus
Database: Enrichr library HDSigDB Mouse 2021
Study: PMID:32681824
Set type: gene signatures collected for Huntington's disease research
Resource: https://www.hdinhd.org/

Genes (404):
Bcl6, Mkln1, Caln1, Atp2b4, Abat, Asap1, Pkd1, Slc44a1, Cdh10, Hs3st1, Zbtb20, Ensa, Sorbs1, Plcg2, Mbnl2, Nfib, Cdh20, Sem1, Tiam2, Sash1, Map1a, Dscaml1, Osbpl1a, Stk32a, Mrps6,
Nrxn1, Kiz, Zfhx4, Prrc2c, Cdkl1, Kcnip1, Ndufaf6, Dock10, Syne2, Erc1, Ust, Rfx3, Ntrk3, Slc1a2, mt-Nd5, Pitpnc1, Dip2b, Maml2, Acaca, Elavl3, Map2, Fgf14, Macf1, Frmd5, Tbl1xr1,
Flrt2, Ctnna2, Pkp4, mt-Nd4l, Ncam2, Msi2, Rora, Ajap1, Myo9b, Ndrg2, Slc24a2, Nrxn2, Sptbn4, Sgk1, Ube4b, Gramd1b, Cpeb4, Bcas3, Lpp, Il1rapl1, Cxxc4, Zbtb16, Zhx2, Fut9, Celf2,
Ank2, Tmtc2, Cab39l, Mmd2, Cd82, Csmd1, Kat2b, Megf11, Dgkb, Spock1, Ophn1, Pxk, Zcchc24, Plcl1, Ctnnd2, Egfr, Dnajb2, Dock9, Cadm2, Rhobtb3, Ccnd3, Mib1, Cers6, mt-Nd2, Slc39a11,
St18, Kcnip3, Hif3a, Adgrl3, Rapgef4, St6gal2, Gria4, Shc2, Best3, Sgms1, Syt17, Ptprk, mt-Co3, Sema5a, Kcnip4, Fign, Nfia, Ptprs, Dgkg, Nlgn1, Dhrsx, Ptpre, Ccser1, Kcnma1, Dock1,
Sphkap, Kazn, Dpysl2, Clip2, Map2k4, Slc30a10, P2rx7, Castor2, Kcnd2, Hspb1, Smarca2, Kansl1l, Igf1r, Pde4dip, Cecr2, Clasp1, Kif3c, Rin2, Arhgef6, Sos1, Aatk, Chordc1, Pdzd2, Leng8, Grm7,
Limd1, Arpp21, Hdac9, Fbxl7, Dnajb1, Pde4b, Pdzrn3, Zmynd8, Hsp90aa1, Man2a1, Hibch, Gng7, Bbs9, Cux2, Dpysl5, Stk32b, Chst11, mt-Cytb, Kif13a, Prkce, Tenm4, Mgll, Abr, Slc26a3, Fgf12,
Nos1, Csmd3, Cobl, Hip1, Ino80d, Dst, Plxdc2, Sntg1, Nckap5, Kansl1, Dip2c, Tnks, Rftn2, Zhx3, Rxra, Pard3, Dixdc1, Rad18, Arhgap24, Foxp1, Gab1, Trim2, Arfgef3, Nfix, Slc27a6,
mt-Nd4, Ppm1b, Atxn1, Ptprg, Eml2, mt-Atp6, Sgk3, Cpeb3, Fmnl2, Taok3, Capn2, Ash1l, Sipa1l3, Dscam, Gtf2ird1, Tox, Arhgap35, Phactr3, Hdac4, Cep112, Fmnl3, Mbnl1, Tcf4, Tnr, Dnm3,
Cadm1, Fmn2, Ptprj, Pip4k2a, Samhd1, Sgip1, Prkd1, Fkbp5, Rit2, Hspa1b, Sik3, Kcnq2, Lifr, Lrrtm4, Crispld2, Specc1, Nrg3, St8sia5, Hmgb1, Rnf150, Mast4, Ubr5, Lrrc4c, Gprc5b, Sorcs2,
Galnt13, Col27a1, Mpdz, Sema3e, Ago2, Tob2, Ano4, Cers4, Cdh18, Wwp2, Brd4, Bcr, Frmd4a, Mapt, Lsamp, mt-Co1, Zfpm2, Npas2, Alk, Grik1, Zdhhc14, Srebf2, Tmem132d, Crebbp, Tiam1,
Gsg1l, Vcan, Pds5a, Smyd3, Akt3, Rasgef1b, Zmiz1, Srgap1, Camkmt, Gfap, Apold1, Foxn3, Grid2, Fxr1, Arid5b, Srrm2, Klf15, Hspa1a, Fam222a, Rab31, Chst9, Csgalnact1, Pex5l, Prkca, Tmem108,
Tnrc6b, Unc5c, Pde7b, Etv1, Pcdh9, Ankrd55, Cdh19, Abhd3, Zer1, Lrp1b, Wipf1, Tmem132c, Tcf25, Dpp10, Dpp6, Atp8a1, Ap3d1, Rab10, Papola, Fam193a, Kif1b, Kcnj3, Chd2, Zcchc14, Npas3,
Palld, Dlgap4, Ptges3, Papolb, Fam13a, Ano6, Cdh13, Utp23, Tfdp2, mt-Nd1, Nfasc, Xkr4, Fam13c, Klrd1, Mdga2, Rnf220, Adgrb3, Erbb4, Sox5, Spock3, Hsph1, Cradd, Lcor, Klf12, Msra,
Lingo1, Plekha6, Nrcam, mt-Co2, Mapk10, Zeb2, Apbb2, Baz2b, Insr, Pik3ca, Ncam1, Kcnab1, Hspa4l, Erbin, Rnf157, Prune2, Col19a1, Phf21a, Prex2, Tspan5, Adgrl1, Trhde, Lrrc1, Dock4, Grm5,
Plpp4, Kctd8, Kdm4b, Slc9a9, Csrnp3, Acap3, Ptpn13, P4ha1, Map3k5, Syne1, mt-Nd3, Chst3, Cacna1a, Sox13, Dcc, Alcam, Magi2, Pcdh7, Phyhipl, Unc80, Bnip3l, Magi1, Tmeff2, Cntn3, Bptf,
Tcf12, Atrnl1, Irs2, Mmp16
